Organism: Homo sapiens
Source: Enrichr library L1000 Kinase and GPCR Perturbations
Set type: genes differentially expressed after knockdown, knockout, mutation or overexpression of the named gene
Resource: https://clue.io/

Up-regulated or higher (300):
RPL35A, SLC18A2, MLL4, XYLB, C2CD2L, TRPM3, ZSCAN2, CYLC1, CTAGE9, BRF1, CCR7, CHD8, LAPTM4A, KLRA1P, STX16, GPRIN2, SRRT, PITPNB, EPB41L4A, TAOK2, CYTH4, H2BC6, SLITRK5, CNBP, SUPT20H,
H2BC3, MAZ, SAA3P, HGC6.3, COX7A2L, NGB, NPHS1, RBP3, PTPN14, DGCR6L, THRAP3, SLC35G2, LOC100507424, FUT7, ERI2, SPIDR, LILRP2, PSAP, ADGRF1, CCT8L2, GRIK1, ABCA7, RBCK1, FASN, PSG7,
RABGGTB, RECQL5, SEL1L, SAFB2, SLC12A3, PGM3, IKZF1, WARS2, RPL5, KRI1, SHARPIN, SNCG, RCC1, LDLR, POLG, TRMT1L, TMEM238L, GH1, MYO7A, H2BC7, MYLK, FZD3, STK38, OGT, JAM2,
ERV3-2, NOL9, ASCC1, MAFK, PTPRC, IL17A, UCN, CLN8, CC2D1A, GBX2, RTCA, NPY2R, SNX17, SUPT4H1, CDC14A, GRM7, KIF25, CLCNKB, GRIN2C, HMGCS1, P2RX3, TUT1, PRSS12, AARS1, SF3A2,
ZNF274, ZNF646, SMARCA4, STK4, KRT3, MUS81, RBBP9, SLCO5A1, SQSTM1, MYT1, GPATCH4, SLC17A6, SLC6A11, ARHGEF17, MST1L, ZNF536, H4C5, RAD52, DYNC2I1, SLC12A6, HTR7, MRTFA, ZNF446, LAMA4, PRDM12,
PRKACG, KLF17P1, ZNF302, PRR13, ATP6V1G2, EPB41L5, GATAD2A, KCNK10, LRRC8D, ATP4A, DCAF17, SGK2, TRGV5, HOXA6, SNX2, GPR75, IMP4, ICE2, NEU2, PNPLA3, TBC1D29P, FRMD8, KSR1, ZNF589, LOXL2,
RXRG, MAIP1, GARS1, POLH, NR2C2, CEND1, SMARCE1, GRM1, ALPI, ABCD1, CEBPG, KLHDC2, CA10, ZNF580, ZNF688, MMRN1, PBK, IL23A, GALR2, TNXB, IKZF4, AP2B1, KRT8, RGR, H2AC13,
ZSWIM1, NKRF, TRPV1, SPACA1, ARHGAP29, AQR, EPHA1, PMS1, IL3, GSDMD, ZNF335, CSH2, MACF1, OCM2, HEXA, CNPY4, CLCC1, PAPPA2, MTMR3, RAD51D, PGP, IBA57, IMPACT, KRT37, CLDN17,
LPIN1, LAMC3, LAMA2, CENPO, GABARAPL3, WNT3, NGDN, SYT12, SPIN1, CYP2A7P1, PTK6, SMIM7, ZBTB7B, PCMTD2, ORAI2, GLP1R, CSNK1G1, PCYT2, FAM182B, UTP6, CNTN6, BTN3A1, NDST1, IGHA1, EGFL7,
RPS3A, SLC2A5, PKD2L2, TSC2, ZNF444, TRIM27, CTSD, LOC339290, MRS2, ABCB8, NOP14-AS1, PDK2, ATG13, HSD3B1, SLC18A3, CTNND2, GABRR2, COA7, CEP192, NBR2, HSD17B2, IRGC, HRH2, VSX1, PLA2G3,
CNOT9, ST20, RNLS, APOL2, APH1A, TAFAZZIN, OSBPL7, RAB40C, SC5D, NIF3L1, HNF1A, SEMA3D, RPS17, TAAR2, OCLM, DAP3, TLE6, CYRIB, ULK2, SP110, DHX34, MNS1, FUT5, EGFL6, GOLGA2P5,
SLC12A9, ADAM17, HAP1, ARHGAP15, CHMP6, NTN3, GOT1, OR10H1, SOX2, KIF1C, MYEF2, KCNJ14, CADM4, MTCH1, MTOR, BEST1, KLK15, SIRT5, RNASE2, SPATA31C2, MYH13, LPIN2, SEMA3G, SOX1, IDUA

Down-regulated or lower (300):
ABCB4, ABI1, ACAD8, ACADSB, ACBD3, ACTN2, ACTR1B, ADAMTSL4, AGBL2, AGO1, AIRIM, AKIRIN2-AS1, ALKBH1, AMBN, AMBRA1, AMELY, ANKRD12, ANO1, ANTXR1, APOBEC3C, APOL6, APOOL, AQP2, ARB2A, ARID3B,
ARL4C, ASB1, ASCL3, ATP10D, ATP6V0A2, ATP7A, B4GALNT1, BCAP31, BEAN1, BICRAL, BLVRB, C14orf93, CACNG1, CAPN2, CCDC102B, CCL20, CD44, CDC34, CDC42EP2, CDS1, CFAP74, CHD9, CIAPIN1, CLCN4, CMTM6,
CNNM2, COG7, CORO7, CRCP, CRYM, CSNK2A2, CTF1, CTNNAL1, CTPS2, CYP26A1, CYP39A1, DCAF10, DCLRE1B, DCP1A, DDX47, DHDDS, DISC1, DLGAP1, DMTN, DNAJC8, DNASE1L1, EEF1AKMT2, EFCAB6, EGR3, EOGT,
ETAA1, FAABTP, FAF2, FARS2, FBXO22, FBXO42, FBXO5, FGF3, FKBP15, FN3KRP, FOXA2, GABRQ, GAPDH, GINS3, GJB1, GNA14, GNGT1, GPATCH2, GPR50, GSK3A, GSN-AS1, GSTA3, GTSE1, HAUS6, HBQ1,
HGFAC, HLA-DQB2, HMGB1, HMGXB4, HOXA11, HOXB8, HOXD10, HRH1, HRH3, HS3ST3B1, HUS1, ICAM1, IDS, IPO9, IQCB1, IRF1, IRF4, JPH2, KCNA4, KCNC3, KCNJ8, KDM4D, KIF18B, KIR2DS5, KLHDC10,
KLHL23, KRT38, KRT75, KRT76, KRT84, KRTAP5-9, LIMK1, LINC00474, LINC01565, LMAN1, LOC440792, LONP2, LRCH3, LRFN4, LRP10, LRP2BP, LRRC75B, LUZP1, MAML1, MAMLD1, MBL1P, MBOAT2, MCC, MCCC1, MCPH1,
MCUB, MECR, MED14, METTL2B, MFHAS1, MNT, MORC3, MOS, MPL, MSH3, NAGPA, NDRG4, NEIL3, NFIC, NKX2-5, NME7, NPTN, NPTX2, NRG2, NUAK1, NUP153, OGFOD3, OR5I1, OTUD4, OXSM,
P3H1, PACSIN3, PAM, PAX2, PAX7, PER2, PEX11A, PGRMC1, PHF2, PHF24, PIKFYVE, PLAUR, PLEKHA5, PLEKHO2, PLK4, PLP2, PLXNA2, POLR2C, POU3F1, POU6F1, PPARD, PPM1A, PPM1B, PPM1F, PPME1,
PPP2R5A, PPP3CB, PPP4R4, PRKN, PRR16, PRR5, PRRG2, PSMC5, PSMD1, PTGIR, PTPN9, PYHIN1, RAB27B, RAD54L2, RAPSN, RASSF9, RCVRN, RGS6, RGSL1, RINT1, RMC1, RNF123, RNF41, RPL23A, RPL3,
RPL32, RPN1, RPS15, RPS18, RSPH14, SAG, SAP130, SATB2, SCAMP1, SEMA3F, SEMA4C, SEMA7A, SEPTIN6, SERPINA10, SETMAR, SF3B5, SFT2D2, SH2D3C, SIK2, SLC25A42, SLC2A1, SLC7A4, SMO, SNAP25, SOCS6,
SPAG6, SPAG7, SPART, SSNA1, SSX7, ST3GAL2, ST8SIA3, ST8SIA5, STRADA, STX11, STYXL1, SYNPO2L, TAF1A, TBC1D10B, TBC1D22A, TCEAL4, TCF7, TFEB, TIMELESS, TMC7, TMEM242, TMPRSS4, TNMD, TOLLIP, TOP6BL,
TP53AIP1, TPGS2, TRAF2, TTC17, TUBGCP4, UBC, ULBP2, URB1, VAMP3, VPS33A, VPS41, WASL, WDCP, WNT10B, YBX2, YEATS4, ZBTB14, ZBTB39, ZFX, ZFYVE26, ZIC4, ZNF273, ZNF629, ZNF771, ZP2

Gene set: GPR148 knockdown 96h HCC515
